# CPC019 PC3 6H-geldanamycin-10.0

Organism: Homo sapiens
Source: Enrichr library LINCS L1000 Chem Pert
Set type: genes differentially expressed after treatment with a drug or compound
Resource: https://clue.io/

Up-regulated or higher (50):
EPOR, NREP, BTF3P11, GLO1, PTMA, PHGDH, EPN2, ASRGL1, RITA1, JUN, HSPH1, CCL25, ABR, ASPHD1, IGHM, C2CD5, MNAT1, SNCA, CNOT8, IFI44L, CRTAP, ZNF586, ATP11B, MELK, BSPRY,
COQ8A, HSD17B11, DVL1, OPRM1, SLC29A1, CYP2W1, RREB1, SOX11, HSP90B1, CHST5, PLS1, ERLIN1, DICER1, RPA2, PLSCR2, CNTN1, CDH3, ENSA, PRKAG2, DPF2, APOOL, C5, FRS3, CDHR1, ZC3H7B

Down-regulated or lower (21):
ZNHIT6, TMEM230, RAC2, EED, EPAS1, ADAMTS7, ZNF79, DRAM1, SLC17A7, ACO2, AQP1, CDC14B, AMDHD2, SPAG7, HNRNPH3, ENPP1, ZNHIT2, ARID5B, MMP1, DNAH6, ATF1
